# Allopurinol_LS 180

Organism: Homo sapiens
Source: Harmonizome dataset Tahoe Therapeutics Tahoe 100M Perturbation Atlas
Set type: drug perturbation
Association: gene-drug perturbation associations by differential expression of gene following drug perturbation
Measurement: gene expression by RNA-seq

Allopurinol perturbation in LS 180 cell line (Tahoe Therapeutics)

Increased expression (100):
- EEF2 (eukaryotic translation elongation factor 2)
- FAT1 (FAT atypical cadherin 1)
- DSCAM (DS cell adhesion molecule)
- MUC6 (mucin 6, oligomeric mucus/gel-forming (gene/pseudogene))
- SPTBN1 (spectrin beta, non-erythrocytic 1)
- EZR (ezrin)
- VEGFA (vascular endothelial growth factor A)
- HSP90AB1 (heat shock protein 90 alpha family class B member 1)
- LMO7 (LIM domain 7)
- LDHA (lactate dehydrogenase A)
- FTH1 (ferritin heavy chain 1)
- DSPP (dentin sialophosphoprotein)
- ANXA1 (annexin A1)
- ITGA6 (integrin subunit alpha 6)
- TXNIP (thioredoxin interacting protein)
- FAM13A (family with sequence similarity 13 member A)
- MBNL2 (muscleblind like splicing regulator 2)
- PABPC1 (poly(A) binding protein cytoplasmic 1)
- PCBP2 (poly(rC) binding protein 2)
- FOS (Fos proto-oncogene, AP-1 transcription factor subunit)
- PGK1 (phosphoglycerate kinase 1)
- GOLGA4 (golgin A4)
- FHIP1A (FHF complex subunit HOOK interacting protein 1A)
- SRRM2 (serine/arginine repetitive matrix 2)
- PPP1R15A (protein phosphatase 1 regulatory subunit 15A)
- TNFRSF21 (TNF receptor superfamily member 21)
- ERRFI1 (ERBB receptor feedback inhibitor 1)
- KRT8 (keratin 8)
- SLC12A2 (solute carrier family 12 member 2)
- ITPRID2 (ITPR interacting domain containing 2)
- KIF5B (kinesin family member 5B)
- DDIT4 (DNA damage inducible transcript 4)
- PTEN (phosphatase and tensin homolog)
- AFF1 (ALF transcription elongation factor 1)
- NDRG1 (N-myc downstream regulated 1)
- ESYT2 (extended synaptotagmin 2)
- EMP1 (epithelial membrane protein 1)
- P4HA1 (prolyl 4-hydroxylase subunit alpha 1)
- GPRC5A (G protein-coupled receptor class C group 5 member A)
- ATXN1 (ataxin 1)
- ASPH (aspartate beta-hydroxylase)
- MACF1 (microtubule actin crosslinking factor 1)
- TMSB4X (thymosin beta 4 X-linked)
- CSNK1A1 (casein kinase 1 alpha 1)
- GAREM1 (GRB2 associated regulator of MAPK1 subtype 1)
- TNFRSF10B (TNF receptor superfamily member 10b)
- RBPJ (recombination signal binding protein for immunoglobulin kappa J region)
- EPS8 (EGFR pathway substrate 8, signaling adaptor)
- EREG (epiregulin)
- ANXA2 (annexin A2)
- FNDC3B (fibronectin type III domain containing 3B)
- ATP2B1 (ATPase plasma membrane Ca2+ transporting 1)
- EHF (ETS homologous factor)
- CSDE1 (cold shock domain containing E1)
- PRRC2C (proline rich coiled-coil 2C)
- CNOT1 (CCR4-NOT transcription complex subunit 1)
- BIRC6 (baculoviral IAP repeat containing 6)
- TRIM2 (tripartite motif containing 2)
- PRAG1 (PEAK1 related, kinase-activating pseudokinase 1)
- EIF1 (eukaryotic translation initiation factor 1)
- AREG (amphiregulin)
- KMT2E (lysine methyltransferase 2E (inactive))
- RNF145 (ring finger protein 145)
- AKAP13 (A-kinase anchoring protein 13)
- KRT18 (keratin 18)
- MBNL1 (muscleblind like splicing regulator 1)
- EEF1A1 (eukaryotic translation elongation factor 1 alpha 1)
- LGR4 (leucine rich repeat containing G protein-coupled receptor 4)
- ANKRD17 (ankyrin repeat domain 17)
- LOC102724023 (glutamine amidotransferase class 1 domain containing 3B)
- TXNRD1 (thioredoxin reductase 1)
- KDM2A (lysine demethylase 2A)
- MUC5AC (mucin 5AC, oligomeric mucus/gel-forming)
- NPM1 (nucleophosmin 1)
- IQGAP1 (IQ motif containing GTPase activating protein 1)
- USP34 (ubiquitin specific peptidase 34)
- TPM3 (tropomyosin 3)
- USP6NL (USP6 N-terminal like)
- AKAP9 (A-kinase anchoring protein 9)
- RAPGEF2 (Rap guanine nucleotide exchange factor 2)
- SRRM1 (serine and arginine repetitive matrix 1)
- NEDD9 (neural precursor cell expressed, developmentally down-regulated 9)
- ST14 (ST14 transmembrane serine protease matriptase)
- VMP1 (vacuole membrane protein 1)
- UBA6 (ubiquitin like modifier activating enzyme 6)
- TPD52 (tumor protein D52)
- BRD2 (bromodomain containing 2)
- APLP2 (amyloid beta precursor like protein 2)
- GSK3B (glycogen synthase kinase 3 beta)
- NDFIP2 (Nedd4 family interacting protein 2)
- PNN (pinin, desmosome associated protein)
- CCNL1 (cyclin L1)
- EEF1G (eukaryotic translation elongation factor 1 gamma)
- MED13 (mediator complex subunit 13)
- SPAG9 (sperm associated antigen 9)
- FHL2 (four and a half LIM domains 2)
- CDH17 (cadherin 17)
- CLCN3 (Cl-/H+ antiporter 3)
- SHROOM3 (shroom family member 3)
- OGA (O-GlcNAcase)

Decreased expression (100):
- NPSR1 (neuropeptide S receptor 1)
- TMSB10 (thymosin beta 10)
- TPT1 (tumor protein, translationally-controlled 1)
- HSPA5 (heat shock protein family A (Hsp70) member 5)
- HSP90B1 (heat shock protein 90 beta family member 1)
- NALF1 (NALCN channel auxiliary factor 1)
- CD55 (CD55 molecule (Cromer blood group))
- ATP1B1 (ATPase Na+/K+ transporting subunit beta 1)
- RPS6 (ribosomal protein S6)
- RPL35A (ribosomal protein L35a)
- ALCAM (activated leukocyte cell adhesion molecule)
- S100A6 (S100 calcium binding protein A6)
- RPLP1 (ribosomal protein lateral stalk subunit P1)
- RPS24 (ribosomal protein S24)
- RPS8 (ribosomal protein S8)
- ACTG1 (actin gamma 1)
- RPL34 (ribosomal protein L34)
- HSP90AA1 (heat shock protein 90 alpha family class A member 1)
- GPHN (gephyrin)
- AHNAK (AHNAK nucleoprotein)
- IMMP2L (inner mitochondrial membrane peptidase subunit 2)
- FHIT (fragile histidine triad diadenosine triphosphatase)
- AGR2 (anterior gradient 2, protein disulphide isomerase family member)
- PTMA (prothymosin alpha)
- GMDS (GDP-mannose 4,6-dehydratase)
- PDE4D (phosphodiesterase 4D)
- PRSS3 (serine protease 3)
- SLC35F3 (solute carrier family 35 member F3)
- TNS4 (tensin 4)
- RPL9 (ribosomal protein L9)
- HMGB1 (high mobility group box 1)
- GREB1L (GREB1 like retinoic acid receptor coactivator)
- CCND1 (cyclin D1)
- IER3 (immediate early response 3)
- RNF217 (ring finger protein 217)
- RPS19 (ribosomal protein S19)
- PTPRK (protein tyrosine phosphatase receptor type K)
- S100A9 (S100 calcium binding protein A9)
- RPS25 (ribosomal protein S25)
- ANTXR2 (ANTXR cell adhesion molecule 2)
- FRMD5 (FERM domain containing 5)
- RPS12 (ribosomal protein S12)
- RPS27A (ribosomal protein S27a)
- RPS21 (ribosomal protein S21)
- RPL23 (ribosomal protein L23)
- RPL12 (ribosomal protein L12)
- EHBP1 (EH domain binding protein 1)
- GRIN2B (glutamate ionotropic receptor NMDA type subunit 2B)
- RPL31 (ribosomal protein L31)
- RPL26 (ribosomal protein L26)
- RPL38 (ribosomal protein L38)
- H1-0 (H1.0 linker histone)
- RPLP2 (ribosomal protein lateral stalk subunit P2)
- TFF1 (trefoil factor 1)
- LSAMP (limbic system associated membrane protein)
- RPL27 (ribosomal protein L27)
- RAB10 (RAB10, member RAS oncogene family)
- KLK10 (kallikrein related peptidase 10)
- CEACAM5 (CEA cell adhesion molecule 5)
- FAF1 (Fas associated factor 1)
- RPL37A (ribosomal protein L37a)
- RABGAP1L (RAB GTPase activating protein 1 like)
- GAPDH (glyceraldehyde-3-phosphate dehydrogenase)
- SAMD5 (sterile alpha motif domain containing 5)
- RAD51B (RAD51 paralog B)
- RPS23 (ribosomal protein S23)
- RPS29 (ribosomal protein S29)
- GNB1 (G protein subunit beta 1)
- CFTR (CF transmembrane conductance regulator)
- RPL37 (ribosomal protein L37)
- MECOM (MDS1 and EVI1 complex locus)
- RPL36 (ribosomal protein L36)
- SOX4 (SRY-box transcription factor 4)
- ARHGAP6 (Rho GTPase activating protein 6)
- F3 (coagulation factor III, tissue factor)
- CCSER1 (coiled-coil serine rich protein 1)
- INPP4B (inositol polyphosphate-4-phosphatase type II B)
- TFF3 (trefoil factor 3)
- GNAS (GNAS complex locus)
- RPS17 (ribosomal protein S17)
- FERMT1 (FERM domain containing kindlin 1)
- MAML3 (mastermind like transcriptional coactivator 3)
- RPL19 (ribosomal protein L19)
- HNRNPAB (heterogeneous nuclear ribonucleoprotein A/B)
- RPS16 (ribosomal protein S16)
- TMEM117 (transmembrane protein 117)
- RPL35 (ribosomal protein L35)
- MTAP (methylthioadenosine phosphorylase)
- RPS10 (ribosomal protein S10)
- CACNB2 (calcium voltage-gated channel auxiliary subunit beta 2)
- EIF4G3 (eukaryotic translation initiation factor 4 gamma 3)
- RPL28 (ribosomal protein L28)
- ARID1B (AT-rich interaction domain 1B)
- TRAPPC9 (trafficking protein particle complex subunit 9)
- CMSS1 (cms1 ribosomal small subunit homolog)
- NRXN3 (neurexin 3)
- SH3D19 (SH3 domain containing 19)
- RPS14 (ribosomal protein S14)
- PHACTR2 (phosphatase and actin regulator 2)
- RPL30 (ribosomal protein L30)
